# CPC006 A375 6H-px12-30.0

Organism: Homo sapiens
Source: Enrichr library LINCS L1000 Chem Pert
Set type: genes differentially expressed after treatment with a drug or compound
Resource: https://clue.io/

Up-regulated or higher (17):
- MPZL1 (myelin protein zero like 1)
- CHAC1 (ChaC glutathione specific gamma-glutamylcyclotransferase 1)
- DNMT1 (DNA methyltransferase 1)
- IFNW1 (interferon omega 1)
- IFNGR1 (interferon gamma receptor 1)
- ID4 (inhibitor of DNA binding 4)
- DTX2 (deltex E3 ubiquitin ligase 2)
- HSPA1L (heat shock protein family A (Hsp70) member 1 like)
- MPP3 (MAGUK p55 scaffold protein 3)
- TAFAZZIN (tafazzin, phospholipid-lysophospholipid transacylase)
- ZNF329 (zinc finger protein 329)
- ACOX1 (acyl-CoA oxidase 1)
- AAGAB (alpha and gamma adaptin binding protein)
- CBLL1 (Cbl proto-oncogene like 1)
- CCDC30 (coiled-coil domain containing 30)
- DECR2 (2,4-dienoyl-CoA reductase 2)
- LHFPL6 (LHFPL tetraspan subfamily member 6)

Down-regulated or lower (15):
- ABCA1 (ATP binding cassette subfamily A member 1)
- ARID1A (AT-rich interaction domain 1A)
- ASPH (aspartate beta-hydroxylase)
- BTF3 (basic transcription factor 3)
- CALCB (calcitonin related polypeptide beta)
- CD55 (CD55 molecule (Cromer blood group))
- CD69 (CD69 molecule)
- CD81 (CD81 molecule)
- CDKN1C (cyclin dependent kinase inhibitor 1C)
- DEPDC1 (DEP domain containing 1)
- KCNN2 (potassium calcium-activated channel subfamily N member 2)
- NPRL3 (NPR3 like, GATOR1 complex subunit)
- NTRK2 (neurotrophic receptor tyrosine kinase 2)
- PSMA7 (proteasome 20S subunit alpha 7)
- RPL23AP7 (ribosomal protein L23a pseudogene 7)
